# Cyclosporin A-70 mg/kg in Corn Oil-Rat-Bone marrow-1d

Organism: Rattus norvegicus
Source: Enrichr library DrugMatrix
Set type: genes differentially expressed in rat or human cells and tissues after a compound
Resource: https://ntp.niehs.nih.gov/drugmatrix/

Up-regulated or higher (312):
Acp5, Acta2, Adgre5, Adora3, Adra1b, Aif1, Alad, Aldh16a1, Alox15, Alox5ap, Alpk3, Anapc15, Ap2m1, Apeh, Apoa1, ARD1, Arhgdib, Asic3, Asns, Atg101, Atp1a3, Atp5f1d, Atp5mc2, Atp5pb, Atp5po,
Atp6v1c1, Atraid, Bach1, Banf1, Bcas2, Bloc1s2, Bnip3l, Brd2, Bri3, C1qa, C1qb, C1qc, C5ar1, Canx, Capn15, Carhsp1, Cc2d1b, Ccl6, Ccr5, Cd320, Cd36, Cd47, Cd63, Cd74, Cdc42,
Cdr2, Chrna1, Chst10, Chst12, Cish, Clic2, Clybl, Cmtm7, Cnn2, Coa5, Col10a1, Col4a1, Cops6, Cops9, Coro1b, Cotl1, Cox14, Cox19, Cox7a2l, Creg1, Csde1, Ctbp1, Ctcf, Ctdsp1, Ctss,
Dapk1, Ddx27, Deaf1, Degs1, Dennd4b, Dhrs1, Dhrs11, Dnase1l3, Dohh, Dpf1, Dusp2, Dynll1, Echdc2, Eif2ak1, Eif3g, Eif4e2, Eif4ebp1, Emc6, Emg1, Erp29, Exoc3l4, Faap24, Fam89b, Farsb, Fcgr3a,
Fcna, Fech, Fmnl1, Fth1, G6pd, Gata1, Ghdc, Glod5, Gpnmb, Gpsm3, Grn, Gss, Gsta2, Gstp1, Gtf2b, H1f0, Hacd2, Hal, Hck, Hemgn, Hipk1, Hmga2, Hmgb2, Hmox1, Hnrnpf,
Hspa8, Id3, Idh3g, Ifit1, Ikzf5, Isca2, Isy1, Itgb2, Kcna2, Kcnn4, Khk, Pnp, Kmt5c, Lamtor1, Lamtor2, Larp7, Lbr, Lcn2, Limd2, Lrba, Lrg1, Lsm8, Lsp1, Maf1, Maml3,
Map2k5, Mark1, Mbd3, Mdc1, Mdfi, Mgat3, Mgst1, Mob1a, Mob2, Morc3, Mpp1, Mrpl10, Mrpl18, Msrb1, Mybl2, Myo1g, Mypn, Nap1l4, Ndufb11, Ndufb8, Nherf1, Nkg7, Nlgn2, Npm1, Nudt21,
Or7a38e, Orm1, Pabir1, Padi3, Papss1, Pcna, Pcsk7, Pdcd6ip, Pecr, Pgam1, Pglyrp1, Phospho1, Pkd2, Pklr, Plac8, Pld2, Pnrc2, Pola2, Pole4, Polr2c, Popdc2, Ppm1a, Ppp1ca, Ppp1cc, Ppp1r18,
Ppp3ca, Prdx1, Prdx2, Prdx4, Prex1, Prf1, Prpsap2, Psma1, Psmb10, Psmb3, Psmb9, Psmc1, Psmc5, Psmd11, Psmd13, Psmd3, Psmd4, Psmd6, Psme1, Ptp4a3, Pttg1ip, Pycard, Rab11b, Rai14, Rapsn,
Rbck1, Rbm3, Rgr, Rgs19, Rhoc, Rhog, Rmnd5a, Rnf10, Rnf114, Rnf5, Rpl10a, Rpl21, Rpl29, Rpl39, Rps10, Rps17, Rps20, Rraga, Rrp7a, Rsad2, RT1-Da, RT1-DMb, S100a9, S100b, Sae1,
Sars1, Scn4a, Scoc, Sdf2l1, Septin1, Serp1, Serpina3m, Sert1, Setd1a, Slc16a1, Slc25a3, Slc3a2, Slc6a18, Slc7a7, Slc7a9, Slpi, Smad5, Smco4, Smox, Snrpa, Snx3, Sod1, Spc24, Srgn, Srm,
Srsf5, Ssrp1, Stat2, Stmp1, Syk, Taldo1, Thpol1, Tk1, Tle5, Tmcc2, Tmem14c, Tmem176a, Tnf, Tnfsf12, Tpsb2, Tpt1, Trappc1, Trim28, Trir, Ttc1, Tubb4b, Tubb5, Ube2z, Ucp2, Unc119,
Uqcrc2, Usp2, Vcam1, Vps29, Vps51, Wbp2, Wdr45, Xylb, Ypel3, Ywhag, Zfx, Zranb3

Down-regulated or lower (288):
Acyp1 Adrb2 Adsl Afg3l2 Auh Akap12 Akap17a Akt1 Alas2 Ankrd10 Ankrd13c Anxa1 Ap1s2 Arhgap11a Arhgef3 Arl6ip5 Arrb2 Atg12 Atp2b1 Atp5f1a Atp5f1c Atp5mc1 Atp5mc3 Atp6ap2 Atp6v1a
B3GNT1 Babam2 Baz1a Bcap31 Bpgm Brox C17h6orf62-ps1 Ca2 Cavin2 Cbln2 Cdc50a Cdca4 Cdipt Cdkn2c Cdv3l1 Ceacam1 Cenpt Cfl1 Chchd3 Chmp5 Chordc1 Churc1 Cic Clta Cltc
Cnot10 Cnp Cnppd1 Col1a1 Commd8 Cops4 Coxfa4l3 Cpeb4 Cr1l Ctsh Cxcl12 Dalrd3 Ddx6 Dhx38 Diaph1 Dnajc9 Dnmt1 Dot1l Dstn Dusp7 Dync1i2 Ece1 Eif4a1 Eif5 Eif5b-ps1
Etnk1 Ewsr1 F5 Fbxw5 Fcnb Fen1 Fgf9 Fgl2 Fhl1 Flna Furin Glul Gmfg Gnb1 Gripap1 Gusb H2ax Haus4 HIAT1 Hmbs Hmgb1 Hmgn1 Hnrnpa1 Hnrnpk Hnrnpm
Hnrnpu Hopx Hspa5 Hspe1 Igfbp5 Il16 Ilk Incenp Ip6k1 Irak1 Itpa Jchain Kdelr2 Kel Krcc1 Lcp1 Lcp2 Ldha Ldhal1 Lgals3 Lig4 LOC120102456 LOC366772 Lsm14a Ltap1
Lyl1 Lyz2 Macroh2a1 Mcm3ap Memo1 Mier1 Mif Mki67 Mknk1 Mpst Mrfap1 Msl1 Msl2 Mta2 Mthfd2 Mxd4 Myh9 Ncapd2 Ndufa3 Ndufa5 Ndufv2 Nedd4l Nedd8 Nfe2 Nme2
Nop58 Npy Nup107 Nxt1 Os9 Pacc1 Pcbp1 Pdlim1 Pgk1 Phb2 Pitpnb Pmpca Pon2 Prc1 Prg2 Prps1 Prr13 Psmb4 Psmc2 Psmd2 Ptcd3 Ptpn11 Ptpn6 Pts Rab11a
Rab24 Rab6a Racgap1 Rack1 Ran Rasa3 Rbbp6 Rbbp7 Rbis Rbm10 Rbm39 Rbm8a Resf1 Rilpl2 Rmi1 Rnaset2 Rnpc3 Rnpep Rpia Rpl10 Rpl12 Rpl23 Rpl32 Rpl35a Rpl6
Rps11 Rps15 Rps6 Rps8 Rpsa Rreb1 S100a4 Sdcbp Sec11a Selenof Selenoh Septin5 Serbp1 Serf2 Sertad2 Sfpq Sft2d1 Sh3bgrl3 Skap2 Slc30a9 Slc38a2 Snrnp27 Snrpb Snrpel1 Snw1
Snx5 Sod2 Son Sparc Spcs3 Spop Sptbn1 Stard7 Stk10 Stmn1 Stt3b Swi5 Sypl1 Syvn1 Tagln2 Tbce Tcp1 Tfam Tfrc Tgoln2 Thada Thap12 Tln1 Tmed2 Tmed7
Tmed9 Tmem183a Tmem50a Tmod1 Top1 Topbp1 Tpm4 Trappc13 Trim27 Tspan3 Tuba1b Txn1 Tyrobp Uba2 Ube2b Ube2j2 Ubl3 Ubr7 Uhrf2 Uqcrh Urod Use1 Usp14 Usp32 Usp33
Vdac3 Vwf Wdr1 Wdr13 Wipf1 Xpo1 Xpo7 Ybx3 Ypel4 Zc3h15-ps3 Zfand6 Zfp36l2 Zup1
